CPC006 PC3 24H-pp-110-22.2
Homo sapiens, Enrichr library LINCS L1000 Chem Pert

Set type: genes differentially expressed after treatment with a drug or compound
Resource: https://clue.io/

Up-regulated or higher (189):
ATP2A3, RSU1, NVL, BRD3OS, GREM2, GREM1, PTGS2, PROM1, FUT1, BCL6, ALG8, EYA2, SMAD3, CCNA2, KLF9, DMRT1, ANK1, ARID4B, GZMH, ZNF451, HSPA1A, POU5F1P4, RAE1, OXA1L, ASCL3,
ENTREP3, RETREG2, PPP1CA, FEV, CASP10, EI24, LMO4, DCUN1D4, REEP5, ALB, GPER1, ATP2B1, SPAG7, AGPAT2, GSTT4, CRTC1, SRSF11, CSNK1A1, FBXO11, FOXM1, ODR4, DUSP22, APOC1, KRT10, HDAC6,
RECK, TOR1AIP1, ALDOA, HAVCR1, ADD3, SLC25A46, EIF1AX, LINC03124, ASPN, GCLC, JPT2, ASMT, SHC1, NPAS1, ESM1, ANKRD26, NR0B1, DPT, CASP6, PRP4K, NEUROG3, CRKL, H2BC4, TBC1D1, ARHGEF17,
COMMD4, EPM2AIP1, GFPT1, DTNA, CLIP1, ACTL7A, FZD9, TAF1A, CD4, TCTA, GRIK1, DSTNP2, RTN3, POP4, ALDH9A1, TP53, AMDHD2, B4GALT1, TRAPPC6A, GNAI2, RAD50, MARS1, APOOL, CSNK1G1, ASCL1,
NRG1, CLEC1B, CHRNG, KDR, BRD4, BHLHE40, HNRNPDL, NR0B2, CAPN5, CCND2, PLCB3, BLOC1S1, GPR161, GNB1L, BCL7C, APOBR, HFE, EPN1, EPOR, BLNK, CTNNAL1, ATP5PO, CRYZ, MFNG, S100A13,
ITGBL1, MISP, GAR1, FADS1, CEP104, CDC5L, EXT2, CENPQ, AK2, DEFB1, TIPARP, SDHAF3, CGREF1, EBP, CBX4, CDH2, LSM14A, ELOVL6, EDA, NOS3, CD47, PAF1, G3BP2, BMAL1, PNP,
CYTH2, FUS, HUS1, CAPN10, AAMDC, H3C3, DNAH3, EXD3, PRDM5, ELF5, MLEC, NPRL3, PRAF2, FASTKD2, PCBP2, DENR, ARHGAP35, CACNB2, ALG12, BLK, QKI, GGCX, CA4, CRY2, CLN5,
TCP11L1, GABBR2, ITGA7, SMARCA4, ACO2, GRM4, CALD1, ARHGEF12, COPS8, WIPI1, CAV2, NEU2, APOE, NNT

Down-regulated or lower (179):
ACTB, ACTG1, ACYP2, ADAM5, ADCY1, ADCY2, ADGRE3, ADH5, AIMP2, AKT1, ALAD, ALDOB, ALOX12, ALOX12B, AMD1, AMH, AMZ2, ANKHD1, ANKLE2, ANKRA2, ANO10, ANXA11, ANXA3, ANXA5, AP1M2,
APC2, APP, ARHGAP26, ARHGEF40, ARL1, ARSB, ASB1, ASGR2, ASNS, ASTN1, ATP8B4, ATRN, BATF, BCL6, BDH2, BIN1, BRWD1, BTD, BZW1, C2, C22orf31, C7, C8A, C8orf44, CADM4,
CALML4, CAPZA2, CASK, CCND2, CCNF, CD207, CD47, CD84, CD86, CDC16, CDH18, CDKL5, CDKN2D, CDYL, CERS4, CES3, CHAF1B, CHD9, CHRNA4, CILP, CIRBP, CNOT4, COA1, COASY, COL5A1,
COLGALT2, CPOX, CREBL2, CROCC, CUL4A, DAXX, DBN1, DCAKD, DEGS1, DLX4, DNAJC1, DOK4, DPAGT1, DPY19L2P2, DRAM1, DSG2, DTNB, DUSP3, EED, EIF4EBP1, EPB41L1, EPHA4, ERI2, ESR1, ESRRA,
ESYT1, ETAA1, FERMT2, FGF18, FKBP15, FLJ11292, FOLH1, FRAT1, FRAT2, FUBP1, FXYD3, FYN, G3BP2, GABRG2, GAPDH, GDF10, GDF2, GFI1B, GGA2, GGTLC2, GMIP, GNAS, GNB2, GNB3, GPR176,
GPX7, GRN, GTF2A1, GUCY1A2, GYPA, H2AC4, H2AC6, H2BC9, HAL, HMGCS1, HOMER3, ICMT, IKBKE, IL1B, ITGB3BP, ITIH4, JMJD6, KHDC4, KIFBP, LAGE3, LDAH, LSR, MBOAT7, MBTPS1, MDN1,
MEST, MROH9, MYL9, NAXD, NENF, NGRN, NOTCH1, OR2S2, P4HTM, PRDX6, PRUNE1, PTK2B, PTPRC, RNMT, RTL10, SACK1E, SH3BP5, SLC37A4, SLC5A6, SMC4, STAT5B, STIMATE, TDP2, TENT4A, TIMM9,
TMEM258, TRAM2, WASF3, ZC2HC1C
